Organism: Rattus norvegicus
Source: Enrichr library DrugMatrix
Set type: genes differentially expressed in rat or human cells and tissues after a compound
Resource: https://ntp.niehs.nih.gov/drugmatrix/

Up-regulated or higher (291):
Abca2, Abhd14a, Abt1, Acaa2, Acyp1, Adh1c, Adora3, Ahcy, Ak4, Akr1c14, Alad, Aldh6a1, Amacr, Ankrd13c, Anpep, Anxa1, Anxa5, Araf, Atp5pb, Atp5po, Atp6v0b, Atp6v1f, Babam2, Bach1, Banf1,
Bckdhb, C10h5orf15, C2cd5, Ca2, Calb1, Capn15, Ccl6, Cd63, Cdc50a, Cdhr5, Cdkn1c, Cdo1, Ces1c, Chd1l, Chmp5, Chmp6, Ciao2a, Ciao2b, Cisd1, Clcnka, Cltrn, Cmpk1, Cnn3, Cnppd1, Comt,
Cox7b, Cpq, Crb3, Creld2, Crot, Cstb, Cth, Ctsh, Cul3, Cyp2e1, Dapk1, Dcn, Ddi2, Derl1, Dis3l, Dnaja2, Dpm2, Dpys, Dusp7, Echs1, Eif2s2, Eif4a1, Enpep, Entpd4, Entrep3,
Epcam, Eps8, Erlin1, Esd, Ethe1, Faap24, Fah, Fam111a, Fam180a, Fdft1, Fgl2, Fhl1, Fkbp5, Fmc1, Fmo3, Ftcd, Fth1, G0s2, Galnt11, Gamt, Gclc, Gclm, Gdi2, Gk, Gldc,
Glod5, Glul, Glycam1, Gng13, Gnmt, Gnpnat1, Gramd1b, Grpel1, Gucy1b2, Haao, Hacl1, Haus7, Hdac6, Hikeshi, Hmga2, Hnmt, Hoga1, Hsd17b12, Hspa8, Hspbap1, Hspe1, Iah1, Ibsp, Idh3g, Igfbp3,
Immt, Ipmk, Irak2, Irf7, Isca2, Kgd4, Khk, Klf9, Kmt5a, Lama1, Lamtor2, Ldhd, Lgals8, Lhpp, LOC103690178, LOC690109, Loxl1, Lyz2, Manba, Manf, Mat2b, Mccc1, Mepce, Mgat3, Mgp,
Mpdu1, Mpp1, Mrpl53, Mrpl9, Mrps23, Mrps35, Mtch2, Mtmr11, Napa, Nat8f3, Naxd, Ndfip1, Ndufb11, Ndufb8, Nherf1, Nit2, Nlgn2, Nlrp6, Nprl2, Nr1h4, Nt5e, Nup214, Nupr1, Oplah, Orm1,
Osgin1, Ostf1, Parl, Pck1, Pdlim4, Pecr, Pex11a, Pex5, Pfdn1, Pfdn5, Pgap6, Phb2, Picalm, Pld1, Plekhb2, Plpbp, Pnpla2, Pnrc2, Pop1, Popdc2, Ppp1cb, Ppp2ca, Prodh1, Prss8, Psma6,
Psmb7, Psmc2, Psmd3, Ptgr2, Pyroxd2, Rfc1, Rfk, RGD1565889, Rhoa, Rita1, Rnf181, Rpl10, Rpl23, Rps20, Rps3a, Rps6kl1, Rpsa, Rufy3, Rwdd4, Sae1, Sar1b, Sdf4, Sdhd, Sec11a, Selenof,
Selenop, Sephs2, Septin4, Serf2, Serpina10, Serping1, Slc13a2, Slc22a19, Slc22a7, Slc25a10, Slc25a30, Slc25a4, Slc35b4, Slc38a3, Slc39a13, Slc3a1, Slc44a4, Slc45a3, Slc4a4, Slc7a12, Slco1a1, Slco1a8, Smagp, Snn, Snrnp27,
Spcs3, Srrm2, Srsf5, Stard10, Sts, Sult1c2a, Dst, Sypl1, Tacr1, Tbca, Tceal9, Timm10, Timm8a1, Tmed7, Tmem176a, Tmem252, Tmem256, Tmem53, Tmlhe, Tmub1, Tnf, Tns1, Tomm34, Tprkb, Trap1,
Tst, Txndc12, Ube2b, Ubl3, Ugp2, Uqcrc2, Use1, Uso1, Usp2, Vamp2, Vps25, Vps51, Vwf, Washc3, Wls, Zfp746

Down-regulated or lower (309):
Aadat, Abhd14b, Acaa1b, Acly, Acox1, Acsl3, Acta2, Acy1, Adi1, Adss2, Agxt2, Aif1, Akr1a1, Akr7a3, Anapc5, Ankrd10, Ap2m1, Apoe, Atg101, Atp1b1, Atp5f1a, Atp5mc3, Atp6v1a, Bex3, Bkgd,
Bri3, Bsg, Btf3, Btg2, C13h1orf115, C1qbp, Calm2, Calm3, Calml4, Casr, Cavin3, Cbs, Ccl2, Cd74, Cdc42, Cdh1, Cdv3l1, Cfl1, Churc1, Cln6, Clpx, Cndp1, Cnot2, Cnpy3, Coa5,
Col4a5, Col6a3, Copb2, Cops6, Cops9, Copz1, Cotl1, Cox14, Cox19, Cpsf4, Cpt1a, Crat, Crtap, Cryab, Cryz, Ctbp1, Ctsl, Cuta, Cx3cl1, Cxcl12, Cxxc5, Cyb5a, Cycs, Ddc, Defb1,
Dgkg, Dhrs1, Dhrs3, Dio1, Dock8, Dpp4, Dpp7, Dram2, Dus1l, Echdc1, Eci3, Eef2, Egf, Ehd1, Ehhadh, Eif5, Eln, Ezr, Fads1, Fahd2a, Fbln5, Fbp1, Fbxw5, Fh, Fibp,
Flna, Fmo1, Fos, Fuom, Furin, Fxyd2, G6pc1, Gal, Gatad1, Gatm, Gc, Ggh, Glb1, Glyatl2, Gnb1, Gpat4, Grhpr, Grn, Gsta2, Gsta3, Gstp1, Gstt3, H1f0, Hadh, Hadhb,
Hao2, Haus4, Hcfc1r1, Hexa, HIST1H4B, Hmgb2, Hmgn1, Hpgd, Hprt1, Hsbp1, Hsd11b2, Hspa5, Igfbp2, Igfbp5, Igsf11, Inmt, Itm2c, Jun, Kank1, Kcna2, Pnp, Kmo, Kmt2b, Krt7, Lactb2,
Lamp1, Lamtor1, Lamtor3, Laptm4b, Ldha, Ldhb, LOC100125365, LOC100910973, LOC302085, LOC685548, Lrp2, Lsm10, Ltbp4, Manbal, Map4k3, Marcks, Mbd3, Me1, Mgst1, Mmp9, Mpc1, Mrfap1, Mrpl16, Mrpl17, Mrps12,
Mrps16, Msmo1, Mtarc2, Myh9, Ndufa3, Ndufaf8, Ndufb10, Nedd4, Niban2, Nid2, Nipsnap1, Nit1, Npm1, Nrep, Nudt4, Ola1, Pabir1, Pacsin2, Pah, Pamr1, Park7, Parp16, Pbld1, Pcolce, Pdcd6ip,
Perp, Pgam1, Pgk1, Pitpnb, Plac8, Pllp, Pnrc1, Podxl, Ppa1, Ppp1ca, Ppp2cb, Prc1, Prdx1, Prdx2, Prmt2ip, Prph, Prpsap2, Psma4, Psmd4, Psph, Ptgds, PTHR1, Pts, Pttg1ip, Puf60,
Rab29, Rack1, Rbbp7, Rbm8a, Ren, Retsat, Rexo2, RGD1564906, Rhcg, Rnf10, Rnls, Rnpep, Rnps1, Rpl12, Rpl29, Rpl32, Rpl39, Rpl6, Rps11, Rps15, Rps6, Rps8, Rraga, RT1-Da, Rtl8a,
Rybp, Samm50, Scnm1, Scrn2, Sdcbp, Sert1, Sesn1, Sgta, Shank3, Skap2, Slc16a1, Slc19a1, Slc22a2, Slc25a3, Slc2a5, Slc66a2, Slc6a18, Smad5, Snrpb, Snw1, Sod1, Sostdc1, Sparc, Spp1, Spp2,
Stmn1, Stmp1, Sub1, Sumo3, Tagln2, Tcp1, Tff3, Tgm2, Thnsl2, Tln1, Tmem14c, Tmem51, Tmpo, Tnc, Tollip, Tpcn1, Tpt1, Trappc1, Trim28, Trim35, Tsc22d1, Tuba1b, Tubb4b, Tubb5, Umod,
Upb1, Uqcrh, Vdac2, Vkorc1, Wdr83os, Xylb, Ybx1, Zfp36l1, Zfp469

Gene list: Methotrexate-0.3 mg/kg in Corn Oil-Rat-Kidney-3d
